Organism: Homo sapiens
Source: Harmonizome dataset NIBR DRUG-seq U2OS MoA Box Gene Expression Profiles (part 1 of 2)
Set type: drug perturbation
Association: gene-drug perturbation associations by differential expression of gene following drug perturbation
Measurement: gene expression by RNA-seq

Increased expression (1741):
EID3, ELOVL3, KRTAP13-2, TMSB10, RPLP1, NME1-NME2, GPBAR1, IL27, HSPA2, RPLP2, YBX3, SF3B6, CDPF1, DRC7, MYL12B, TRA2B, DCAF4L1, BAG1, RPS20, ATP6V0B, TM4SF1, RPL12, POTEJ, SERF2, TOMM5,
MYCT1, ARC, YBX1, OSER1, RPS12, ATP6V0C, YKT6, CNTF, CD163L1, FTH1, ARL9, RBM4, AVPI1, RPS24, TMA7, MED10, RPS21, CD59, PARD6G, UPP1, ATF4, OAZ1, TIMP1, MAFF, CD63,
SAV1, RPS9, GCNA, KRABD2, ZC3H12D, MUC2, MSMO1, RPS27A, RNASE1, RPLP0, IER2, PPP1R15A, PSMD2, ZNF418, GADD45B, RHOA, VGF, IRF2BP2, RPSA, CYP4F3, SAR1A, GDF15, PFN1, ATP6V0E1, CITED2,
ARPP19, LHX3, RPS11, RPL19, UBE2D3, DCDC2C, TMED10, RPL35, RPL27A, ELOB, NR4A1, SLC3A2, MIMS1, NBEAL1, UQCRQ, CCN2, TOMM34, FKBP1A, SNU13, NPC2, ZMAT3, LAMP1, RPL32, PEA15, RPL38,
SELENOW, LCE1C, HMOX1, ATP5F1E, COTL1, ZFAND3, RAB5IF, RPS10, SAT2, YWHAB, DERL1, AREG, KBTBD2, PAFAH1B2, ATG12, COX6C, COX6A1, RBPJ, GNAS, PCID2, HLA-B, RPS29, ELOC, NME2, CTSB,
PPP1R14B, TMED3, TRMT112, IER3, EEF1B2, MAP1LC3B, RNF4, TOLLIP, PPP2CB, STX3, MAFG, SAP30BP, UBA52, PIM3, CGRRF1, SH3BGRL3, CRIM1, HBA2, PHLDA2, PDIA6, PLEKHB2, SFTPA2, B2M, ATP6V1D, NPRL3,
RPL9, FBXO7, TIMM17A, BTN3A3, PTPRK, CDC42, FAU, SNX5, RNF145, GADD45A, RPL22, HINT1, ALDH8A1, PTP4A2, PLCL2, GAST, SESN2, TPT1, NDUFB2, TNFSF13B, RPS19, BEST1, YTHDF2, ADNP2, ABL2,
CCL3, NR4A2, CHST3, FST, TAF7, RPL37, SF1, MRPL44, ZNF207, SELENOS, EPHA2, ZBTB17, WDR45B, RAB1A, PLAUR, COXFA4, CD99, NDUFS6, GNRH1, TAGLN, RPN2, AAR2, RRAD, RPS13, MPRIP,
CSNK1E, TXNL4A, HNRNPK, MCL1, CHMP1B, BTG3, ZFP82, RAB7A, GUK1, BCL10, ZNF420, PMAIP1, ATF3, HRAS, SMIM13, HBA1, DUSP11, YRDC, ARHGAP30, GPR137B, SLC30A1, RNF114, SYF2, TRIM35, ATP5MG,
KLF5, MAP2K3, S100A11, ARPC2, SNAPC1, PEBP1, COLEC12, DDOST, KHDRBS3, ZNF410, TRIAP1, RPS3A, PANX1, CAPZB, UQCRH, PEX39, COA8, CCNK, DR1, DOK5, MAP1LC3B2, TSLIG2, FAM168B, RPL39, RBM18,
OVGP1, ADRM1, FOXD4L1, CCNB1IP1, C12orf75, NFKB1, CYP4F2, MAX, CCL3L1, LUC7L, CEP95, PCNP, PPP3CA, PSMD7, BLOC1S2, IST1, DCP1A, HNRNPA3, BRD4, BCL2L1, RSL24D1, SLC20A1, FOS, UCK2, RWDD1,
PSMB1, RNF7, POLG2, PANK2, TMEM248, GABARAPL2, PPP2CA, CMTM6, MDH2, RAB11A, XAGE1A, FOXO1, RPL27, CUTA, KRT10, PSMD14, KLF13, SERTAD2, CDK2AP1, QKI, BTG1, PRDM1, RTN4, ANXA5, WBP11,
MMP9, UBOX5, SRFBP1, CRCP, PAQR3, PFDN5, CELF1, RPL5, RPS17, NCBP2AS2, PNO1, CERS6, KIFC3, TGFBRAP1, KIAA1191, MICA, EIF2B2, ARGLU1, MTPN, CREBRF, YTHDF1, OGT, IRAK1, CCL20, YWHAE,
RPS2, POLDIP3, SNRPB2, CEBPB, POMP, UBE2N, ZNF622, RBM15, SESN1, PTCHD4, ITPRIP, QSOX1, ELL, CHTOP, EFNB1, TRAM1, SLC25A39, UBE2Q1, CSRNP1, NOP10, UFM1, NSA2, UTP23, RAB5C, RBM22,
HUS1B, PIGT, OCIAD2, RAB32, RPL7, SSR1, GLTP, ZNF787, MAPRE1, KLHL21, GMFB, SOCS5, PROSER2, TMED2, MTCH1, SIRT7, NR4A3, U2AF2, ZNHIT2, B4GALT1, CDKN2D, GSTP1, ARF1, ATP5F1B, UPF3A,
ARL8A, LSMEM1, FTL, CRKL, KLF6, ZNF530, PRRG4, SNRNP27, PPM1A, PCGF1, FKBP1C, RRAGC, ARRDC4, VPS37B, COXFA4L3, SPPL3, SPRY2, AMMECR1L, FOXN2, RANBP1, MORF4L1, CXCL3, PCF11, NDUFS5, CHIC2,
NDRG1, DUSP12, CD164, RAB4A, BBC3, IER3IP1, COPS3, C11orf91, PPIB, YTHDF3, RAD51C, PDRG1, SELPLG, B3GNT2, MDM2, SUSD6, RLF, UTP4, WIPF2, RPL26, CSTB, P4HB, SLC25A38, SCAMP3, ANKRD10,
PI4K2A, LAMB3, PAGE2B, SERPINE2, S100A10, COG3, GDNF, SRSF10, RPIA, TMEM243, C5orf46, POLR1D, RNASE3, EIF1, NDUFC2, TUBB2A, USP36, ZNF580, ORC4, ZFAND6, ZNF571, CCNT2, MAGEA3, SNIP1, NFYA,
CMC2, TMBIM6, PSMB2, TLE5, YY1, CSAG3, RPS6, PLK2, TPST1, TM7SF3, MED13, KMT5B, C8orf76, TXNDC5, SARNP, ZNF749, ZNF26, RPL30, NDUFAF2, IER5, EGR4, CXCL8, TLE3, RSRC2, PLA2G15,
PTTG1IP, CD79A, NAA60, POC1B-GALNT4, DPH7, COX5A, NECTIN4, SLC39A1, RAB14, GPR87, TUFT1, FBXW7, OST4, TMEM11, ZFP30, SEC11A, RCHY1, SRP14, SLC2A3, ZFP36L1, ZNF292, YWHAG, SLC25A44, FAR1, SENP5,
ATP6AP2, CFAP20, TFB2M, TAF9, DEDD2, UBE2L3, NRAS, ARIH2, ARL5B, SUN1, YWHAZ, BRD2, FUNDC2, AFTPH, PUM1, RIOK3, GNG12, TNFAIP3, CHERP, SRSF11, SCN3B, PRRG1, DUSP14, C1orf216, PER2,
ADIPOR2, TUSC1, EIF5A2, IP6K2, TMEM33, RMP64, RNMT, SP3, KLF3, SBDS, PRKAB1, LIMK2, ANKRD11, HIPK3, DUSP5, NUP50, HIF1A, NUDT4, SNRPD3, CYTL1, MIURF, ARHGAP9, DPM1, MAD2L1BP, FUCA1,
EDA2R, SSR4, RHOB, FRS2, ZCCHC3, FOSL1, SYNJ2BP-COX16, NR1D1, MED13L, PDGFA, FUBP1, PARD6B, UTP25, PTGS2, PPP4R3B, NAA50, MED28, VAPA, GRB2, TAF3, HMGCR, PELO, THUMPD2, BNIP2, RHEB,
TFG, GOLGA7B, COX8A, RNF11, UBFD1, RORA, LAMTOR5, PRKRIP1, CPEB4, MYL12A, SETX, SNRPA1, GASK1B, MAFK, TSC22D3, ZNF84, POLE3, GGH, AP3S1, PAPOLA, SEC61A1, MTRF1L, MZT2B, RBBP6, COX4I1,
TARDBP, ETV3, COPS8, RPL4, ETV5, VAMP3, GNA13, TXNRD1, KMT2E, BZW1, NEFL, CELF2, ZNF614, UBE2B, FBXO22, PLIN4, WRNIP1, TOR4A, LRATD2, ARID4B, C17orf58, UBE2V1, PPP1R2, ZNF266, FOXF2,
DDX24, VMA21, SMAD5, ZNF667, TMED5, PPIF, TMEM167B, INPP1, AEN, WAC, PYGM, PCNA, RCL1, PCDH7, G3BP2, RSL1D1, DDX5, TRIM48, RNF39, SERPINA1, RYBP, PRDX4, GJB3, CNST, SLC38A1,
RNASE7, SEC13, COX7A2, COPS7B, GPX1, KRT6A, AKAP8, ASPH, RALA, SREK1IP1, ZNF317, FN1, LUZP1, S100A9, REEP5, NCBP2, SMIM26, CD55, FBXO32, PAGE2, UBXN2B, RPL23A, SRP19, TWSG1, RSF1,
HLA-C, SMG7, CGGBP1, IKZF5, BMP2, HNRNPF, HMGXB3, LDHB, SDE2, GPATCH8, SERINC1, LSM1, POM121, KLHDC10, SIVA1, TAF1D, NR3C1, CTTNBP2NL, MSANTD2, HNRNPC, PHACTR2, GGT1, CAMTA1, ZXDB, CNBP,
TM2D3, TPD52L2, ZNF211, YY1AP1, SOD2, NDUFA12, ARF6, EGR1, SETD5, ZNF79, OSTC, RNF8, FAM209A, MAPK8, SOWAHC, CHRFAM7A, EFCAB14, ASB7, CFH, SIAH1, CPSF7, ZNF800, TXNL1, NDUFS4, SUPT7L,
RIMKLB, BCL11B, SRSF8, ZNF407, MYDGF, PTS, TGM2, GFOD2, BUD31, SPANXB1, ARPC1B, TEX10, HDIP1, DHX33, MEF2A, VEGFA, ERO1A, PRDX5, SRP68, RRP15, RAB21, UTP14A, MED30, TMEM126B, ZBTB34,
SPHK1, FBXO33, ERVK3-1, ZNF529, POP7, CHMP2B, SRF, LTB, RNF10, CEP76, GALNT10, HMGCS1, BCCIP, TPM3, TENT5A, CMYA5, SMURF1, HBP1, LSM3, HECTD1, SBNO1, C3orf52, SCD, MRPL34, A2M,
AFF4, WDR20, RPAP2, TFIP11, STX11, EMC10, TUSC3, THOC3, BRIX1, RCAN2, GRPEL2, CYLD, TGIF2-RAB5IF, USP3, WIPI2, CAMLG, SH3BP4, KITLG, TINAGL1, ADAMTS17, PGAP1, CSGALNACT2, PTF1A, ORC6, SUGCT,
NAXD, COPS4, UBL5, HSPA1A, MGAT4B, REXO2, SNRK, PTPRR, HERPUD1, HMGN4, LIN54, SQLE, RNF185, RRN3, PDCD5, SGCB, ATG101, B3GALNT2, OSBP2, SDCBP2, SGMS2, CCL4, SPTLC1, NDEL1, IKBIP,
C1orf162, GXYLT1, SPOPL, SINHCAF, ZNF350, FBL, STK24, TRIB1, LMTK2, MEX3B, RFC3, NUP54, ZNF761, S100A6, FAM133B, FEM1B, KPNA4, SZRD1, MTMR12, AASDHPPT, WDR47, ACTR10, MBIP, LMAN2, LATS2,
RPL36, NBDY, HHATL, LGALS8, KATNA1, NRIP1, SLC35G2, LEPROTL1, MRPS35, RLIM, COX17, JMJD6, AMOTL1, BCAP31, SAP18, PPP2R2A, CYB5B, CD44, PHLDA1, ZNF24, SMU1, ATP1A4, TWNK, THAP1, ZNF512,
FEM1C, TRIM9, MED31, CTNNA1, CPSF6, HOXA9, C8orf33, AKIRIN2, KLHL28, ZNF367, TRIM26, DBI, UBE2E2, GOLGA8B, ERP29, PPIA, NOLC1, RESF1, HECA, TOMM7, UGCG, ACBD6, MAP3K7, MZT2A, YES1,
AZIN2, RPS4X, ANKH, TFAM, PI4KB, APTX, ELF3, CALN1, MCUR1, RNF139, NPR2, FAM169A, FAM185A, STK4, FAM32A, CCDC81, SLC22A1, SUPV3L1, PPTC7, PPP4R3A, CEBPG, RAMACL, SPTY2D1, COBLL1, MECP2,
SENP6, DAZAP2, TRIM49B, MDK, POMGNT2, CAPN15, DDX42, GTF3C4, TXNDC9, CPEB2, HSBP1, SSR3, RND3, DCUN1D5, HOXA11, HNRNPH3, SON, UQCRB, FNDC3A, NTPCR, DRAM1, EAF1, ALCAM, NOP16, PLEKHF2,
CAVIN4, GUCA1B, MRPL47, HDGFL3, MOGAT1, WDR41, LAPTM4A, ABHD5, NOCT, WDR74, CARD19, ZNF419, CIAO2B, DTL, ATP6V0D1, HSPA6, BCLAF1, CCL2, DMBT1, SPRED2, KHDC4, GNGT1, EIF4G2, SLC39A9, PER1,
CFAP69, RAB2A, CCDC51, MFAP5, KCMF1, ZNF180, KLF11, MTSS1, GOLT1A, CHST10, ZHX1-C8orf76, FNIP1, RGS16, NSD3, ZNF484, ZNF354B, SAMD4B, LRRC38, CAPZA2, PSMB7, ZNF234, ETNK1, KCNH8, CBLL1, RFK,
FUBP3, ZRANB2, WHAMM, FAM110B, BRIP1, RAB8B, CSF1, PABPC1, ZNF263, ZNF550, ARHGEF18, HLA-A, CDKN2AIP, ANAPC1, SLC16A1, UBE2F, IFI35, PHAX, MIDN, WHRN, CSDE1, CLEC1B, TMEM41A, PLCXD2, COL4A2,
ITGB5, KANSL2, TBX19, USP43, FOXO3, ZNF644, SPATA2, PXMP2, PSMC2, USP38, LOC102724428, GOLGA7, FRG2C, SLC25A17, SH3GLB1, GATAD2A, SEC61G, GCLM, GPBP1, NPTN, KCNB1, NCOR1, BTG2, ZNF426, IMPA1,
RAB30, NTF3, TOMM20, EIF3L, PDIA3, PLAG1, LUC7L3, GNG11, ERO1B, NAA30, NAPG, PGGT1B, KTI12, DDX56, TERF2IP, COX7B, ZNF778, ARHGAP32, RPS15, NGRN, BTBD7, GTPBP1, PPP2R3C, ITM2B, MEF2D,
BNIP1, ZNF593, CDK6, TOGARAM2, GMNN, E2F6, MATR3, PGK1, HEXA, NFIL3, LHX5, FBXW5, SLC22A15, ELL2, ANKRD37, SGK1, EMC3, SGPP1, PERP, CLDN12, FRMD8, CCDC127, FCHSD2, NFKBIZ, SOX8,
FHL2, GLRX5, GTPBP4, PLEKHA3, NTNG2, HEY1, CCDC174, RPRD1A, HELZ, PDE10A, CDYL2, MXD1, MTO1, ERLIN1, KDM5C, ERCC8, FGF8, PPY, SCAF4, NEDD4L, SPARC, DUSP2, GNB1, COQ10B, VTI1B,
ARPC4-TTLL3, DSTN, SOCS4, VCPIP1, COLGALT1, CD46, WDR83OS, NUTF2, SCAF11, MRPL18, MID1IP1, POM121C, CALU, TTC9B, CDKN1C, ZNF17, SERINC3, ZFP36, FAM204A, PCDH17, RPRD1B, SLC16A14, CDCA5, GINS3, C1orf52,
UHMK1, TAF2, PCGF5, RGMB, CALM3, COQ8A, URI1, APLP2, SLC25A53, PSMB4, DDIAS, TLK1, ANAPC10, CRTC3, S100A2, DCAF13, TMEM183A, ZNF333, ADRB2, XPA, TET2, CSNK1G3, ATOX1, BIRC2, NOAZFP,
USB1, DMXL1, EZHIP, TRIT1, EMC8, RPS25, ADIPOR1, SCML1, RPP30, SP100, DPH3, APOLD1, TXN2, FBXL3, MAPKAPK5, ZNF148, FAM241A, DNAJC2, RRAGB, FXYD5, NFAT5, INPP5D, BCL2L11, MRPS17, ITGA1,
MYO5B, POLR2M, GRB10, KPNA1, SLC31A2, TIMM23B, PRPF38B, ADM, USP21, AMFR, TMEM87A, BAMBI, MARK3, TMEM64, RRM2B, STARD4, SLC7A1, NT5C3A, C6orf15, CCNL1, DMRTA1, CD2AP, TMEM9B, IL6, CHSY1,
CNIH1, IFNGR1, TMOD3, SLC35F2, GORASP2, FRG1, RNF19B, CD81, ZBTB43, PRELID3B, HYPK, BHLHE40, HNRNPA0, NDUFAF5, EDN1, CHMP4C, ZNF473, CCNT1, RAB11FIP5, STX6, SETD2, RAP2C, NAA16, ATP6V1C2, PLPP3,
IGFBP4, NOB1, ZFYVE1, FIP1L1, ATG14, TMEM265, RBM12, TMEM39A, RBM25, GOLT1B, UBXN8, MYC, SUCLA2, FOSL2, ZHX1, BDNF, ZC3H12A, UQCRFS1, GPRC5A, DUSP7, FDX1, MRPL35, GMEB1, MED26, MRPL33,
FBXO8, VCPKMT, NSMCE3, ANKRD50, MOAP1, PEX11B, FAM43A, GPCPD1, TXLNG, USP4, SERTAD1, ZNF227, BLCAP, TP53INP1, RBM24, TMEM184C, G2E3, HDAC2, SPCS3, FOXJ3, FLCN, ADPRHL1, EXOSC9, YPEL3, NTAN1,
OXTR, ING3, DIS3, SMN2, TIGAR, TULP4, PPM1D, TRPC3, PSAT1, PDE8A, EAPP, TMX1, BNIP3L, DYRK3, HIPK1, RIPK2, TMEM123, DCAF12, GPNMB, LRFN4, DNAJB6, ZBTB21, MXI1, MOK, UCHL3,
DHRS7, ZNF621, LRRC8C, ADAMTS6, AKIRIN1, DHCR24, LAMP2, RAB22A, MRPS30, SLC35A3, BRK1, COX6B1, CEP135, STRN4, DNTTIP2, NFASC, SEC61A2, SLC7A6, RSRP1, LYSMD2, HSPA13, RPRD2, NFKBIA, HSP90AA1, SRRM2,
FBXO30, UQCRHL, RPGR, SNX3, ZNF805, TWF1, OTUD3, RANBP2, ZNF654, ZNF316, USP32, HDX, KPNA6, CAP1, ACVR2B, BIVM, PSPH, HIC2, NKX2-5, STAM, ZNF268, CDK5R1, PRELID1, ARL6IP6, NECTIN3,
BOLA3, FAM174A, BFAR, ATP2C1, SCARB2, AREL1, ULBP2, CLDN1, CANX, DCLRE1C, ZNF33B, CSNK1A1, DIDO1, RBM38, MINDY3, ZNF706, CCDC17, RTCA, ZNF547, RPL36A-HNRNPH2, XCL1, THUMPD3, CHUK, ZNF12, CDV3,
IGF1R, SLC25A36, ZNF699, ZNF219, REV1, PNISR, TRIB3, CRY2, AUP1, IL6ST, RIOK2, RCC2, METTL16, RPS18, ZBTB11, AGPAT5, MNT, ADAM9, ETS1, CA2, GPATCH2, MLEC, MKRN1, KANSL1, SDHD,
TYMS, RNF103, NDFIP2, WDR43, GULP1, PRMT9, PDLIM5, LRP12, SPAG1, EOGT, AOX1, ITPK1, TAB3, CD83, RPF1, HAUS3, SETD7, APOE, TPBG, TNF, MYT1, MRPS15, SHOC2, GALNT2, NDUFAB1,
RNF6, CHMP2A, ERRFI1, CCZ1B, SIRT6, ZNF570, SAAL1, NR1D2, EVI5, RAD18, CEBPD, ZFX, RPS16, PSMD12, ZNF587, GNPTG, LSG1, NUP153, NDUFC2-KCTD14, RAB18, PANK1, COMMD1, TENT4A, BAG3, GNS,
SUB1, THSD1, FBXW2, AIG1, KISS1, CHAMP1, NAA25, KLF10, NFS1, LIN7C, MPHOSPH10, RALGDS, DNAJA1, ZFP36L2, ELMO2, NENF, ZC3H11A, LCLAT1, EIF5, DDHD1, KIF9, SLC25A15, HSPA1B, ADAM17, ABLIM1,
ZNF470, UBR4, SIPA1L3, ARID3B, SGMS1, AKAP17A, TOMM70, C6orf132, EMC7, SPANXA1, ZFPM1, SERPINB8, ZNF45, ESM1, DIPK2A, CCND2, GRID1, COX10, AAK1, SLFN12, ARID4A, DHRS1, CLDND1, GTF2B, VPS37A,
ZNF451, MDM4, TRIM58, SLC38A2, TEX261, GLIPR1, FAM24B, BCAT1, ZFAND5, MYNN, SRPX, SYPL1, ATXN7, FOXC1, PCBP1, UBE2Q2, KCNQ5, EEF1G, TMEM158, PSMC6, MAP3K21, PSMB3, MFAP1, SLC25A25, MMADHC,
GSPT2, TMLHE, ACVR2A, DUSP8, PAK1IP1, IMMP1L, SCO1, WASF2, MSL2, GPR3, PLPBP, VEGFC, DCTD, COPS2, POLR2K, TMEM219, CCDC59, PLPP6, PLIN2, USP15, CUL3, LAPTM4B, JSRP1, KIF3B, TMEM230,
PPP2R5C, NEK1, DUSP10, INO80C, QTRT2, NUPR1, ZNF2, TTC1, SQOR, CRLS1, APP, DENND2C, TBC1D32, ACTN4, ECE1, ZIM3, PEAK1, GDAP2, ZNF143, TBC1D14, PABPC4, TSPAN11, NDUFA1, CHORDC1, RCBTB1,
ZNF101, DGCR8, UBQLN1, KLHL18, NKAPD1, MTMR9, TAX1BP1, EIF3H, IFT57, SYCP2, PTK2, TMEM128, HSPB3, WTIP, LRPPRC, SDF4, RPS23, SAA2, COA6, TMEM167A, PNPLA8, EXOC2, NKRF, SKP1, LAMC2,
ACTA2, SLC71A1, LY6E, MYL6B, MAP2K1, KCNJ14, CTNNB1, ENY2, TMEM38B, STARD3NL, RRAGD, MTF2, BTBD3, ACBD3, PACSIN2, OGFRL1, REL, SPOP, PRKAR1A, SUMF1, MRPL32, YAP1, SLC39A6, SFXN1, DMKN,
VPS26C, MAPK1, NDUFV2, KLHL2, ITM2C, CDADC1, SNRNP70, CRTC2, TRDMT1, MAP4K5, TXLNA, MXRA7, TRIM25, MAP3K13, MYOM2, TANC1, PPT1, NOP2, MSRB3, AMH, USPL1, NUP58, TXNDC17, PTPRE, ERC2,
NUP42, PPIH, CTDSP2, CFLAR, FZD6, FAM229A, BOD1L1, MDFIC, ARL6IP5, C11orf96, MSN, CCDC12, CYP51A1, SDC4, CUL5, NOP56, CHPT1, NAF1, DGKH, CYB5R4, CPAMD8, USF3, ICE1, RPS6KB1, PITX1,
TAPT1, MOSMO, TSHZ3, CSMD1, TET3, TMED7, GTF3A, ATP6V1E1, MMP2, SERF1A, RNF168, NUMB, ACTN2, ELMOD3, NPPB, CUL4A, ORMDL1, TYW3, PPP1R12B, VDAC1, METTL2B, RNF24, AKAP8L, HERC4, ZCCHC8,
SERGEF, TMCO1, RFX7, AMOTL2, ATP2B1, VBP1, HECTD2, SLK, NBPF15, ATP5MF, EIF3D, COL6A1, CERS2, ABT1, SGTB, SPNS1

Decreased expression (2431):
DHRS2, RRM2, PDXK, MARCKSL1, GSDMD, CENPM, COA3, C19orf81, DTYMK, TPM1, DCTN2, DDAH2, MSRB1, IMPDH2, NDUFS2, BCAR1, CYBC1, STUB1, MRPL36, CCDC167, UQCC2, TUBG1, UBXN1, STMN1, MCRS1,
PPP1R13L, MRPL12, CISD3, SMARCB1, HNRNPD, AURKB, RPUSD3, MRPL20, MPST, EIF6, EIF4EBP1, CDCA3, PPM1G, PDLIM7, UBB, SERPINH1, SNX17, TIMM17B, POLA2, MEA1, TUBA1C, CDC20, C8orf82, UBE2I, MRPS7,
CARHSP1, KRT75, PIMREG, CKAP5, PREB, MRPL30, IFT22, AGTRAP, GALE, CLIC1, SNX8, PSMD4, KRT80, RNF5, CCNI, YIF1A, ASF1B, CDK4, PAFAH1B3, PSMD3, ZNRD2, MELK, LAMTOR4, MRPL57, ZCCHC24,
PDZD2, SLC25A10, SMG9, MAP2K2, USP22, CHD4, ARHGEF39, COMMD4, ZCCHC17, CENPB, FKBP4, NCAPD2, PFKP, HYAL2, CIAO1, PDLIM1, VPS25, SSNA1, PYCR3, TRAP1, HDDC3, RING1, UBE2C, PSMC3, MTG1,
FES, AP4M1, NF2, ARHGEF40, HAX1, PQBP1, RETREG2, MEPCE, TRAPPC3, MRPL14, PSMB5, BCKDK, LSM2, TROAP, CLTA, LRRC20, SYTL3, MYEOV, PSRC1, TNFRSF1A, TRMT2A, A1BG, NELFE, RRP36, LAMTOR1,
PAF1, BCL2L12, NTHL1, SERPINB6, NDUFS7, PACSIN3, FAM20C, TAF6, GSN, WDR18, RHNO1, MAGED4B, CLPTM1L, EDN2, MRPL17, SEPTIN9, PHLDB1, NOSIP, MIEN1, PEF1, CSK, FTSJ3, TEDC2, PGP, SCRN2,
NME6, EFNA4, METTL1, FASTK, DBNL, CCHCR1, MLF2, MOGS, MVP, SIPA1, FAM50A, CLDN4, DMAC2, EIF3B, RANGAP1, CHST12, PSMC5, INTS11, CCT7, TMEM177, RRP7A, CSE1L, GINS2, MED16, TOP2A,
NTMT1, GNB1L, TUBB6, TMEM223, XRCC1, UQCC3, SSC4D, IPO4, OBSL1, DVL1, FZD2, GALK1, SMIM12, TREX1, STOML2, NAGK, NPLOC4, BAIAP2L1, PNKD, STEAP3, CCNB2, SAMM50, SLC29A1, ZDHHC12, TGFB1I1,
MAGED1, ANAPC7, ARMC6, MICALL1, CYREN, SYNPO, SHISA5, USP5, TSEN34, SLC12A7, RPS27L, LAYN, NPPC, OSGEP, TMED1, VPS28, METRNL, MRPS18B, WBP1L, BUB1B, PMM1, SPG7, PTGES2, MRPL55, CSDC2,
SLC29A2, HSPB1, CCDC9B, FARSA, RRAS, TACC3, PMF1-BGLAP, PIF1, SPATC1L, PRR11, ZFPL1, FUS, KANK2, RASSF7, TUBA3C, NES, SPSB2, CHMP6, PRPF8, FAAP100, COQ5, PIKFYVE, SWI5, ZMYM3, SARS2,
IMPA2, FLAD1, JMJD4, ROGDI, ILK, SDSL, JPT1, KNSTRN, MOV10, UQCRC1, CDKN2C, GAS2L1, KAT8, CYB561D2, SDF2L1, MTFP1, TIMM13, SDR39U1, CANT1, NOP53, SLC25A11, POLE, FDXR, STRADA, FLYWCH2,
MPG, MVB12A, UBTF, ERG28, HSD17B10, HMBS, PCBP4, MRPL40, SNRNP25, EXT1, KIAA0930, MICOS13, POLDIP2, CHRAC1, GPS2, ELOVL5, SDF2, GGA3, TMEM37, RPAP1, RPP21, DNAJC11, POLR1B, TRPC4AP, CCDC85B,
DLGAP5, HIF1AN, THOP1, FADD, CENPX, MRPS6, MRPL9, NIT1, PCYT2, RHOC, THAP7, CCS, MYO1E, FHOD1, VDAC3, PLEKHJ1, SLC25A1, CSNK1G2, PHC2, LSM14B, HIRIP3, PRPF31, PRAME, PMPCA, NRDC,
SLC27A4, MKS1, ZYX, NUDT2, PDK2, ESYT1, CHCHD5, ARFIP2, ALKBH7, COG4, DCBLD2, CDCA8, FAM120B, ACOD1, KIF2C, MAVS, LBHD1, MRPS21, MRPS16, HSD17B4, PSMD13, NFATC2IP, HSPA8, CBX2, TMEM214

Gene set: BA-56-QV45_10uM
Dose=10uM, Dorsomorphin, AMPK Inhibitor targeting PRKAA1 (Novartis, 11524144)
Link: https://pubchem.ncbi.nlm.nih.gov/compound/11524144
